Set: LJP007 HT29 24H-dinaciclib-0.37
Species: Homo sapiens
Database: Enrichr library LINCS L1000 Chem Pert
Set type: genes differentially expressed after treatment with a drug or compound
Resource: https://clue.io/

Up-regulated or higher (110):
ACKR3, ADCY1, ALDH5A1, ANGPTL2, ANKRD36B, APOA2, ASPN, ATF3, ATXN1, CADM1, CCN1, CCN2, CEP350, CILP, CLEC2B, CLU, COL4A5, COL5A2, COXFA4L2, CRELD1, CTSV, DUSP1, ECM1, EGFL6, EGR1,
ELANE, ENO2, FOS, FOSB, FOXN3, FRY, G0S2, GADD45B, GALC, GLUL, GNG10, GSTA4, GUCY1B1, HP, HSPB8, IER3, IFI6, IFITM1, IKZF1, IL6, ISG15, ITPR1, JUN, KCNMA1, KDM4B,
KLF9, KRAS, LAPTM4B, LOX, LRRC17, LTBP1, MDM2, MEIS1, MFAP3L, MMP9, MN1, MSRB2, MXRA7, NIBAN1, NQO2, NR3C1, NR4A2, NREP, NTS, PCDH7, PIK3R1, PPP1R1A, PPT1, PRAME, PRKAR2B,
PSPH, PTGS1, PXDN, RASGRP1, RBP1, RCAN1, RGS16, RPL39L, RPS5, RRAGD, SAT1, SECISBP2L, SF1, SH3BGRL, SLC2A3, SMYD3, SOCS3, SOD2, STAT1, STC1, SVIL, TCF4, THBS4, TM7SF2, TMOD1,
TNNT1, TRA2A, TSPAN7, TTC3, UGCG, UGP2, VEGFA, XAF1, ZNF107, ZSCAN18

Down-regulated or lower (95):
SLC25A32 EEF1D KRT7 TRIP13 FBL DKK1 DTX4 MAP7 SPINK1 ILF3 TM9SF3 ARFIP2 CALCA PSMG1 CDH1 CPT1A AKR1B10 ZBTB18 CSE1L FSCN1 CDC20 CTBP2 RBBP4 ERBB2 TYMS
CEACAM7 ATP1B1 TGM2 PTOV1 CCT5 NOP56 TUBA4A TM4SF1 ACSL5 KRT81 MARCKS CLTC MLEC RASSF2 VPS28 CTSH PUF60 CXCL12 CTNND1 CEACAM1 YWHAE CCNA2 CEACAM5 GABRP MYH11
IPO13 PCNA MELK PIP4K2B STAP1 UBE2S HSPA8 VCP CDC25B MKI67 KLF5 RAE1 CDC42EP3 TOX3 KLK5 CCNB2 NR2F2 UBE2I JCHAIN HPGD FERMT1 IGFBP4 ZDHHC6 TIMM9 OPN3
NUP62 RNPS1 JMJD6 MMP7 LASP1 LIMCH1 MALL ACACA PTPRN2 FXYD5 TXLNA KLK6 TRIM29 SOX9 KCTD12 TP53 HOXA10 SNRNP40 HMGCS1 SUV39H1
